Organism: Homo sapiens
Source: Enrichr library LINCS L1000 Chem Pert
Set type: genes differentially expressed after treatment with a drug or compound
Resource: https://clue.io/

Up-regulated or higher (28):
TRIM22, MAP7, TIPARP, KDM4B, RGCC, BHLHE40, MX1, HPGD, PRKACB, ANGPT1, EMP1, ADD3, F13A1, GLIPR1, FABP5, CXCL14, SRGN, TGFBR2, CD52, ANXA1, PRKCB, CH25H, ABCC3, MARCKS, CCL2,
FAS, FHL1, PCDH9

Down-regulated or lower (22):
- ACP3 (acid phosphatase 3)
- CADM1 (cell adhesion molecule 1)
- RPS4Y1 (ribosomal protein S4 Y-linked 1)
- IGL (immunoglobulin lambda locus)
- TSC22D3 (TSC22 domain family member 3)
- SYNGR3 (synaptogyrin 3)
- EFNA1 (ephrin A1)
- S100A12 (S100 calcium binding protein A12)
- TXNIP (thioredoxin interacting protein)
- OBSL1 (obscurin like cytoskeletal adaptor 1)
- IGKC (immunoglobulin kappa constant)
- TENT4A (terminal nucleotidyltransferase 4A)
- ADRB2 (adrenoceptor beta 2)
- PRKCH (protein kinase C eta)
- KDM5D (lysine demethylase 5D)
- BUB1B (BUB1 mitotic checkpoint serine/threonine kinase B)
- HERPUD1 (homocysteine inducible ER protein with ubiquitin like domain 1)
- IGKV4-1 (immunoglobulin kappa variable 4-1)
- ATP1A1 (ATPase Na+/K+ transporting subunit alpha 1)
- GCH1 (GTP cyclohydrolase 1)
- TNFSF10 (TNF superfamily member 10)
- FXYD3 (FXYD domain containing ion transport regulator 3)

Set: LJP006 SKBR3 3H-KIN001-043-0.37
